Organism: Homo sapiens
Source: KEA3, kinase perturbations GEO library
Content: genes that change after a single kinase is perturbed (GEO study)

Genes (307):
SEMA3C, MELK, ZBED2, MCM2, LOC100131860, PILRB, MED18, TRIM78P, RND3, ZNF431, OLFML2A, MAB21L3, PP14571, LY96, CDCA7, H2BC12L, SERPINB2, KIF28P, GABRE, MIR646HG, MKI67, CENPK, RRM2, EFEMP1, IGLL1,
FLRT3, TMSB15B, UPK1A, POLE, PRIM1, F5, DAPK1-IT1, CENPU, GLRX, TNFSF15, NEIL3, CCND1, CENATAC, TIMP2, LBH, PALM3, TNFAIP2, LOC101927204, FOXM1, ZNF767P, PLPP3, NUSAP1, MUC20, CD24, TMSB15A,
ATAD2, ZNF83, ANKRD36B, DKK1, BPIFB1, BST2, SEMA6D, NEURL1B, CYP3A5, DONSON, NCAPG, RHPN2, OVOS2P, LOC100131564, GTF2IRD2B, LOC100288152, LOC100128868, SPC25, RHOBTB3, OLR1, COL4A4, SORBS2, PCDHGA4, LOC100509961, ESPL1,
LOC100509533, TOP2A, DDX11, MAP2, CYTOR, ERFE, HNRNPU, TUBB6, MUC15, COX20, MIS18BP1, GABRP, CYS1, CDT1, PDZK1, APCDD1, IGF2, LINC00342, TOP6BL, DTL, POLQ, H2AC6, PALM, DAPK2, PTGES,
ZDHHC8BP, DDX17, LOC100506395, ARNT2, UBE2C, RAB36, USP31, LOC100272216, PDGFD, TSPAN8, IRF9, PCLAF, PLGLB1, ALCAM, TPX2, LRRC37A, ARL17B, TRMT2B, UHRF1, BRIP1, ANLN, LOC100271832, LY6S-AS1, ASPM, HMCN1,
RTKN2, IGFBP6, GOLGA8B, HEG1, AGAP4, MIR181A2HG, SPOCK1, CDC42EP3, IGDCC4, SELENOW, TYMS, TIMP3, MIRLET7D, AGAP10P, CENPH, PLAU, ALPP, NEAT1, SLC1A3, ADM, TCF7L1, LOC728061, RAB11FIP1, THSD7A, MNS1,
SUSD5, NDC80, ACKR4, PLSCR4, NBPF10, KIF23, NUAK1, LOC100190986, GINS1, KIF11, CCDC144BP, FANCI, POGLUT3, NR3C1, CLDN8, RAD51AP1, LAMA5, CFAP276, E2F8, C19orf18, FGF13, MPPED2, KCNK2, ZNF185, MEIS1,
PMS2P9, ZNF367, LOC100131541, KLF3-AS1, DHRS2, LOC100289775, POTEM, TUBB, MGAM, AGAP11, LOC100507153, GUSBP15, BRCA2, ZNF610, GOLGA6L5P, GATC, PRC1, SASH1, BRCA1, AADAC, BUB1B, MT-CO1, SLITRK6, LOC100506076, NPIPB3,
ASF1B, CCDC148, NMNAT2, NBPF20, CKAP2L, LRRN1, TRIM22, LOC100134445, ERP27, ST3GAL1, SOS1-IT1, CYP2F1, TK1, CCL20, MET, ASB16-AS1, CYP4B1, MEGF6, PFKFB3, MOB3B, HJURP, CLIC3, NFKBIZ, ARHGAP11A, NASP,
CFH, AMOT, LOC727820, MATN2, GPNMB, TMPO-AS1, CDC7, SLC39A2, CDCA7L, CAVIN1, A2M-AS1, LRRC55, KIF15, KIF20A, EDN1, AHSA2P, MUC16, ERCC6L, LINC00525, LINC01355, DSCAML1, RSRP1, CCNE2, SPAG5, ZNF137P,
ROBO1, KNTC1, PRSS23, F3, BCAS1, TBC1D3H, ITGBL1, DUSP9, ANXA3, HLX, LAMB3, KIF18B, NCAPD2, IFI44L, CCN2, OXTR, NFKBIA, NPIPB5, SLC31A2, PROC, FOXQ1, FOXO6, CAV1, OPTN, HPGD,
AFAP1L2, ALPG, MYL9, NCAPG2, ATP2B4, MTUS2, TLR1, MYO1B, PALMD, PCDHB5, PLK2, MAN1A1, DAB2, CDCA5, GAS1, PCK1, BPGM, POLR2J2, KRT25, CYBRD1, CLEC2B, TMT1A, GUSBP3, COPG2IT1, ZWINT,
MCM4, TGFB1I1, EXO1, MT-ND2, CPVL, LOC339862, FLJ38717

Set: FGFR3 KD HUMAN GSE41035 SAMPLE 1018
